BCI-540
Homo sapiens, Enrichr library LINCS L1000 Chem Pert Consensus Sigs

Set type: genes differentially expressed after treatment with a drug or compound
Resource: https://maayanlab.cloud/sigcom-lincs/#/Download

Up-regulated or higher (244):
ABAT, ACLY, ADD3, AK4, AKR7A2, ALDH1A1, ALDH1A3, ALDH2, ALDH3A1, ALDH6A1, ANXA1, ANXA3, ANXA5, ANXA6, APOA2, AREG, ARPC3, ATP5PD, AUTS2, BANF1, BCL2A1, BIK, BMP4, BUD31, CADM1,
CAMK2N1, CAPG, CCN2, CCNB1IP1, CCNG1, CD3D, CDC42, CDC42EP3, CDH2, CEACAM6, CENPU, CEP57, CETN2, CHEK1, CHMP6, CIB1, CITED2, CKB, CKS2, CLC, CLDN8, CLIC3, COG7, COMMD8, COX7A2L,
COX7B, CPPED1, CRIP2, CRISP3, CRYL1, CXCL12, CXCL8, CYP1A1, DACH1, DACT1, DCK, DCUN1D4, DCXR, DEFA4, DHRS3, DIAPH2, DNTT, DOK5, DPYSL3, DRC9, DUOX2, EAPP, EFHD1, ELANE, ENO2,
EPHB2, EPHX1, ERAP2, FAIM, FAM171A1, FBLN5, FBXL12, FBXO5, FCN1, FERMT2, FGFR3, FGFR4, FIS1, FOXC1, FOXD1, FOXG1, FUCA1, FXYD2, FXYD6, GADD45G, GALNT1, GAPDH, GATA6, GINS2, GNAI1,
GSTO1, GSTP1, GTPBP8, HACD1, HAS2, HAUS4, HBB, HBD, HDAC9, HEBP2, HLTF, HMGB2, HS3ST3A1, ID1, ID3, ID4, IDH2, IGFBP5, IL2RG, IL6ST, IQGAP2, KLF10, KLRB1, KRCC1, KRT19,
LBH, LCN2, LEFTY1, LEPR, LGALS2, LIPG, LMNB1, LOX, LRRC17, LTA4H, LTBP1, LYN, MAD2L1, MAGT1, MAL, MAP2K5, MARCKSL1, MATN2, MGP, MLF1, MPO, MRPL49, MRPS18B, MS4A3, MSL2,
MUC5AC, MXRA7, MYB, NDFIP1, NDRG2, NEBL, NHERF1, NMB, NR3C1, NUP37, NUSAP1, OLFM4, OXA1L, PBX1, PCK1, PCTP, PCYOX1, PDZK1IP1, PFDN5, PFN1, PHACTR2, PHLDA1, PI3, PKM, PLOD2,
PLSCR1, PNKP, PPOX, PRG2, PRKAR2B, PRKCH, PRKD3, PROM1, PSMB3, RBM34, RBP1, RBP4, RCAN1, RHOB, RHOBTB3, RIPOR2, RNF5, RPL35, RPL35A, RPL36, RPS26, RPS5, S100A12, S100A7, S100A9,
SALL1, SELL, SERPINA3, SH3YL1, SLC25A14, SLC27A2, SLC2A10, SLC35A3, SLC44A4, SLC4A4, SLC5A6, SMAGP, SMYD2, SNRNP25, SNRPG, SORBS2, SSBP2, ST6GALNAC2, STC1, TBC1D4, TCF21, TEK, TF, TGIF1, THBS1,
TIMM8B, TMEM47, TMPO, TNFRSF11B, TNFSF10, TNIP1, TNKS2, TOX, TRIB2, TSPAN5, TXNDC9, UBL5, UBQLN2, UCHL1, VAV3, VCAN, VEZF1, ZFP36L2, ZNF423

Down-regulated or lower (245):
RRAS2, TPD52, EMX2, CCL13, TNFAIP6, NTRK2, INHBB, STAP1, CXCL14, EEF1A2, SFTPC, WIZ, SIK1, GRB7, MAP7D1, JCHAIN, EIF1AY, MYBPC1, SLC34A2, COL7A1, EXT1, EPS15L1, DYRK3, TBC1D9, NPTX2,
FAM120A, RABEP1, CYP26B1, MMP7, TMEM259, SLC30A1, MTCL1, DLD, LYPLA1, SLC39A6, TACSTD2, NVL, PDGFRL, PDCD5, PRAME, CTSK, SFTPB, IL1RAP, ASS1, PTPRC, KRT14, TMPRSS3, SHC1, LPL, NPY1R,
HEATR1, SEZ6L2, GAD1, GGCT, KLK7, PNOC, UPP1, SFTPA2, MYL2, ACSL5, MTRR, TRAPPC3, POSTN, DIPK1A, UBE3C, PPARG, TCIM, PTP4A3, CD209, KLK5, OLFM1, MTUS1, NIPBL, PLPP2, MAGEA1,
CYCS, THY1, TMEM176B, TGFBR3, CD163, IGF1, TEX10, HOXB6, SERPINB5, FGA, HOXC6, DEGS1, AKAP8L, TFAP2A, RTN1, ACP5, SCGB2A2, RND3, SPINK5, C1QB, MEST, HSPA6, SPHK1, DUSP5, SLCO4A1,
SLC6A15, EFNA5, OSBPL3, ATP1B3, C3, MAGEA3, FCGR2C, SLC39A8, CCL18, ADGRG2, PLD3, WWC1, APOD, NNMT, SLPI, MGLL, NXN, SCGB1D2, EPPK1, SLC7A1, FCGR2B, SYNM, DDX3Y, HLA-DPA1, MKNK1,
GNAS, ARNT2, ZNF395, SLC7A8, CPM, BRD4, ARG2, RELB, CXCL13, PIK3CA, CARD10, COL4A5, MICALL1, TMEM147, MBOAT7, SV2B, FUT1, APMAP, NDUFS6, FKBP4, EMP3, PTPRE, BCHE, GOLGA8A, CXCL9,
SLC16A6, OPN3, CHD1L, TRIB3, KDM5D, TNFRSF10B, SCUBE2, SDC3, TIMP1, SLC20A1, LY6E, CHST2, AQP3, TUBA3D, GRIA2, CCL8, RAMP1, PLXDC1, PIP, DIO2, C1QA, SH2B2, MFSD12, ITGAM, TNNI2,
BOP1, MAST2, RTN2, L1CAM, SNAP25, LAMB3, FADS3, PLEKHA5, STIMATE, SPP1, HMGCS1, EIF3B, CD40, STK10, COL15A1, SLN, DNAJC12, CP, DBI, KIAA0930, GUSB, RRBP1, SLIT2, SLC2A5, MLPH,
STAB1, BSG, CHRDL1, PLEKHM1, CST1, SPON2, F13A1, CRK, LMO3, MUC5B, TESC, TRIO, IKZF1, KRT17, FBLN2, DPP4, HPGD, TSPAN8, FZD10, PLXNC1, HSPA8, PDZD2, TIMM9, FGL1, PELI1,
RABAC1, PPA1, NIT1, KRT7, MAOA, NEFH, INPP5A, FADS2, IRS2, NELL2, C4BPA, GABRE, C2CD5, CHGB, OGT, AHNAK2, RUNX3, DCLK1, PRSS21, RETREG1
